Organism: Homo sapiens
Source: Harmonizome dataset CMAP Signatures of Differentially Expressed Genes for Small Molecules
Set type: small molecule perturbation
Association: gene-small molecule associations by differential expression of gene following small molecule perturbation
Measurement: gene expression by microarray

Increased expression (99):
ABCA7, AMACR, APAF1, APBA3, APBB2, ARID1A, ASTN2, BLTP1, BNIP1, CD101, CD72, CIAO3, CLCN5, CNR2, COL11A2, COL16A1, COLEC12, CORT, CREB3L1, CREM, CRYBA2, CTNND2, ELMO2, EMP1, EPB41L5,
ERAP1, FBXO40, FGF1, FLJ11292, FLOT2, FRMD4A, GABBR1, GLYR1, H4C5, IKBKE, IL1RAPL2, INO80B, IRS2, KHK, KMT5A, KRT31, KRT33A, LIG4, LIMD1, LPAR4, LRRN2, MAP1B, MAP3K9, MAPK7, MARK4,
MASP1, MED16, MUC1, NCOR2, NDE1, NFATC1, NOX1, NPTXR, NR2E3, PATJ, PAX2, PDLIM7, PLEKHF1, PLXNA2, PPP4R4, PRB1, PRB3, PRMT2IP, PWAR5, R3HCC1L, RELB, SCARA3, SEMA5A, SIDT2, SLA,
SLC28A1, SLC7A8, SOX12, SOX2, SPAG8, SPRR1A, STAT5B, SULT1B1, TBX6, TCF15, TEX15, TFEB, TNPO2, TRA2A, TRAPPC14, UBOX5, USB1, USP2, WIZ, ZNF276, ZNF358, ZNF440, ZNF484, ZSCAN32

Decreased expression (98):
IL4R, CTSF, STX1A, ZNF16, SLC17A5, RAB3A, MT1M, PPAN, USP21, IMPDH1, CDC37L1, APLP1, NDUFAF7, PLEKHM2, CHCHD3, GABPA, HIRA, TMEM62, HMOX1, TUBA3C, PHACTR4, STAG3, NDRG4, CRISPLD2, CCDC85C,
FCGRT, ANKEF1, SUZ12P1, JHY, POMT2, ZNF623, USP5, TULP4, PDIA3, TIMM10B, RABL6, TNKS2, USP27X, S100A4, EVPL, GUSBP3, ALPK1, GNL1, ZNF557, PRAME, CCNL2, MACF1, VPS33A, PRKCD, ERN2,
EGLN2, DDX31, SERPINH1, MYBBP1A, ARHGEF10L, MAPK12, RPL23AP32, FBXL6, SPEG, MITF, SCAMP5, DNAJB2, PEX26, SCAI, PGAP6, ZNF816, C1orf159, DET1, CHCHD7, ACIN1, DHX38, LRRC37A3, HPS6, DHX8, PROSER1,
FOXA1, SNAPC2, KDM5C, DENND4A, NAGPA, CWC25, AFAP1, MICALL2, SNTA1, ECM1, ERCC2, HOXC5, MICAL3, USP32, GALNT14, MFSD12, MUC3B, WDR46, TTC4, ATF7IP2, WBP2, PPT2, PCYT2

Gene list: ranitidine-6324
